Set: CPC005 MCF7 24H-homatropine bromide-10.0
Species: Homo sapiens
Database: Enrichr library LINCS L1000 Chem Pert
Set type: genes differentially expressed after treatment with a drug or compound
Resource: https://clue.io/

Up-regulated or higher (30):
- ITGBL1 (integrin subunit beta like 1)
- AOX1 (aldehyde oxidase 1)
- ZZEF1 (zinc finger ZZ-type and EF-hand domain containing 1)
- RPA2 (replication protein A2)
- BAHCC1 (BAH domain and coiled-coil containing 1)
- OGFRL1 (opioid growth factor receptor like 1)
- TAPBPL (TAP binding protein like)
- ATP1B1 (ATPase Na+/K+ transporting subunit beta 1)
- ZZZ3 (zinc finger ZZ-type containing 3)
- TLE6 (TLE family member 6, subcortical maternal complex member)
- ZRSR2 (zinc finger CCCH-type, RNA binding motif and serine/arginine rich 2)
- ZNHIT1 (zinc finger HIT-type containing 1)
- CDX1 (caudal type homeobox 1)
- LMX1B (LIM homeobox transcription factor 1 beta)
- ZNF839 (zinc finger protein 839)
- ZNF93 (zinc finger protein 93)
- ZNF84 (zinc finger protein 84)
- CA3 (carbonic anhydrase 3)
- IQGAP1 (IQ motif containing GTPase activating protein 1)
- GSAP (gamma-secretase activating protein)
- TNFRSF11B (TNF receptor superfamily member 11b)
- NPHS1 (NPHS1 adhesion molecule, nephrin)
- BCKDHB (branched chain keto acid dehydrogenase E1 subunit beta)
- DKFZP434A062 (uncharacterized LOC26102)
- POLR1HASP (POLR1H antisense, pseudogene)
- NPHS2 (NPHS2 stomatin family member, podocin)
- ZNRF4 (zinc and ring finger 4)
- IQGAP2 (IQ motif containing GTPase activating protein 2)
- ZP2 (zona pellucida glycoprotein 2)
- SERPINA6 (serpin family A member 6)

Down-regulated or lower (7):
- FNDC3A (fibronectin type III domain containing 3A)
- HLF (HLF transcription factor, PAR bZIP family member)
- HCG4B (HLA complex group 4B)
- FEZ2 (fasciculation and elongation protein zeta 2)
- NRIP1 (nuclear receptor interacting protein 1)
- ZNF91 (zinc finger protein 91)
- ARHGAP35 (Rho GTPase activating protein 35)
